Set: GSN siRNA 96 hrs GSE53668 mcf7:299
Species: Homo sapiens
Database: Enrichr library MCF7 Perturbations from GEO
Study: GSE53668
Set type: genes differentially expressed in MCF7 cells after a perturbation
Resource: http://www.ncbi.nlm.nih.gov/geo/

Up-regulated or higher (442):
SNRNP25 PDCD10 PPP4C NDUFA8 REEP5 ATP5ME TOMM5 SUPT4H1 MRFAP1L1 BRIP1 TXNDC17 QARS SMIM15 ATOX1 EEF2 CLDN7 CCT3 EIF3E RRM2 RPL26L1 SNX5 PRDX1 CEP15 DAD1 MRPL21
HEXB TMEM147 PKIB NOL11 SF3B6 NHERF1 DNAJB11 PSMB5 NDUFS3 ATP6V1E1 UQCRH SNX3 DEK NQO1 RPL8 SELENOS CYTOR RPS9 RTRAF NDUFC1 PPIA UQCRB FTH1 RAB25 RPL34
PSMA1 ZNF217 HINT1 POLR2G CLNS1A ANAPC13 PPP1R35 NACA PDIA6 HAUS1 UQCRFS1 PSMD4 MAGED1 LAMTOR2 SNHG32 MT1X MDH1 ZDHHC7 DECR1 FADD PRDX5 CKS1B MRPL3 SEM1 TAF7
RCC2 CISD1 EIF3CL PSMD14 TPM1 H2AJ NBPF14 DNAJA1 RPL4 EIF3H RAN RPL26 EIF3K HINT2 HACD3 RNASEK MIF DDX47 EDF1 SETP4 CYCS ILF2 HMGN3 DHX15 SIAH2
WDR12 MRPS34 NEDD8 GLO1 NPC2 PTMAP5 GTF3C6 COMMD3 CYC1 KYNU RAD51C B2M HIGD1A RPL29 COX7A2 AKR1C2 MRPS24 BEX3 MT2A PDLIM1 MRPL36 UBE4A TDP2 GET1 TMEM14A
RPL22L1 RFC4 RPL36AL TIMP1 MRPS33 SELENOF SYBU DYNLT1 OXA1L RNF114 ATP5PD RABAC1 RAB5IF LGALS1 WDR83OS PRMT6 SSR1 BLOC1S2 CENPW AGR3 OSTC CAMLG GDI2 HMCN1 AMIGO2
PTDSS1 EIF3I EIF4B RMI2 THOC3 CLIC1 TMEM126A SMS CUTA NDUFA1 GGCT ISG15 BTF3 GLB1 SNRPD2 LINC00052 LXN PPT1 TXNDC12 FBL SH3BGRL NUP37 AP2M1 LSM7 SPCS1
BOLA3 COX6B1 ARL6IP1 TPD52L1 SPAG7 PSMA2 CREG1 PRDX4 MSMB TMEM106C SF3B5 PPA2 SEC61B IFITM3 C17orf58 TALDO1 YIF1A UBE2C HEATR6 MRPL53 SNHG19 DDX21 PIGY SNHG8 SNHG1
LDHA ATP5MC1 PNMA1 CNOT7 ERP29 ERH CHCHD1 AKR1C1 ZCRB1 POP5 TMBIM4 PCBP1 PFDN5 FAM162A IGFBP2 EIF3D COX5A CDC26 MRPS21 SERBP1 GABARAP NDUFB5 DHTKD1 UBE2T DDIT4
RPL3 RPA3 SH3YL1 ARMCX6 ABAT CKS2 GSTM3 PEBP1 PFN2 SELENOT MRPL24 TOM1L1 VPS25 NAA38 ARL6IP5 SMIM26 DKK1 IARS2 ATP6V0D1 EEF1D PPIC EIF2A BAMBI SRP14 NDUFA3
CCNB1IP1 TMEM14C TMSB10 NFKBIA VAMP8 SYTL5 DHX40 FIBP PPP1CA LAMTOR1 SULF2 TRMT112 FUCA2 PPCS EIF4A2 FDX1 METTL23 HNRNPA1P10 RPF2 CCT2 SNRPG PRDX6 EAPP BUB3 ARPC1A
HIGD2A NDUFA13 PIGP SEC13 TCEAL1 COPS5 ATP6V1G1 EIF4A3 IARS1 RRAGA GPI SRSF9 EIF4H NDUFA12 PSMD10 PFDN2 RPL19 SNHG6 FTL SSR2 NOP10 RBX1 APEX1 NME1-NME2 SLC25A6
MAL2 RPL23 RAB13 ACTR10 NAA50 PSME2 ATP5PF EBPL SACK1B PGAM1 CNPY2 ZMAT2 BASP1 NDUFV2 UFC1 PARK7 HNRNPC RPL7L1 SEC31A MFSD1 RTL8C PSMC6 PPIL3 ZNF706 PKM
PSMD8 ENOPH1 DARS1 TSTD1 UBB TXNDC5 TOMM7 NAGK RPP21 SEC31B EVL S100A10 TATDN1 BLVRB UXT C12orf57 SLC7A5 SEC11A ATIC GLRX5 TPRKB S100A11 PLP2 HPRT1 C19orf33
ASS1 EEF1A2 MPLKIP RPN2 SOD1 ATP5F1C CERS2 PSME1 ANXA4 GLA FBP1 MLPH TCF25 PSMG1 TAGLN2 RPL36 EIF3L UBR7 ATP5PB TIMMDC1 PTRHD1 H2AC6 APPBP2 H2AC19 TBCB
OTUD6B-AS1 GNB2 VDAC2 OST4 RPL17 TSG101 DDX1 NOP58 NDUFB2 SETD1B NIT2 CLDN3 ANXA2 HAT1 ETFA IFITM2 CSNK2B VKORC1 EEIG2 CMC2 ATP1B1 DYNC1I2 TXNIP CHMP2A CCT8
TMEM258 SNX7 MRPS23 MTHFD1 LOC100506847 NDUFB3 NSA2 COXFA4 IFITM1 TCEAL4 RDX MRPL15 GAS5 NHP2 TMEM205 MGST1 PHB2 STRA13 GHITM HDAC1 PSMG2 SSR4 IFI6 PABPC4 ZFAS1
UQCRC2 PTTG1 SBDS MB FEN1 MRPL33 STC2 C14orf119 LYSET LMBR1 CHURC1 ARPC2 COX14 ESD ATP5MC2 CPE PRC1

Down-regulated or lower (158):
ACTB, ACTG1, AMOTL2, ARPC1B, ARPC3, ATP5F1E, ATP5MG, ATP5MK, ATP6AP1, CA2, CAP1, CAPZA1, CCND1, CELSR2, CFL1, CLTC, COX6C, CSDE1, CYFIP1, DCAF6, DCPH1, DDX5, DPM1, DSP, EEF1A1,
EEF1B2, EEF1G, EGR3, EPCAM, FAU, FTH1P5, GAPDH, GATA3, GDF15, GNG5, GSN, H1-0, H2AZ1, H3-3B, H4C3, HMGB1, HMGB2, HMGN1, HMGN2, HNRNPK, HSCB, HSPA1A, HSPA1B, HSPB1, ID1,
ISOC1, JUP, KARS1, KDELR2, KIAA1191, KRT18, LAPTM4B, LGALS3, LMNB1, LOC728825, MARCKSL1, MDH2, MORF4, MRFAP1, MT-ATP6, MT-CO1, MT-CO2, MT-ND2, MT-ND3, MT-ND4, MT-ND6, MTHFD2, MYL12A, MYL6, NACA4P,
NDUFAB1, NME1, NPTN, OAZ1, PFDN4, PFN1, PIM3, POLE3, PPP1CC, PSMB1, PSMD6, PTGES3, PTMA, RAD23B, RAP1B, RBBP7, RPL12, RPL13AP6, RPL18AP3, RPL21, RPL23A, RPL24, RPL27, RPL27A, RPL30,
RPL32, RPL35, RPL37A, RPL39, RPL41, RPL5, RPL7, RPL7A, RPL9, RPLP1, RPS11, RPS13, RPS15A, RPS17, RPS18, RPS19, RPS20, RPS21, RPS24, RPS25, RPS26, RPS27, RPS3, RPS3A, RPS4X,
RPS7, RPSA, RTN4, S100P, SCD, SEMA4C, SEPHS2, SFN, SKP1, SLC25A24, SLC25A43, SLC25A5, SMG1P5, SNRPA1, SRP9, STK24, STRAP, SUCO, SURF1, TIMCC, TMA7, TMED2, TMSB4X, TPT1, TUBA1B,
TUBA1C, TUBB, TUBB4B, UBC, UGDH, WDR82, XBP1, YWHAQ
